Organism: Rattus norvegicus
Source: Enrichr library DrugMatrix
Set type: genes differentially expressed in rat or human cells and tissues after a compound
Resource: https://ntp.niehs.nih.gov/drugmatrix/

Up-regulated or higher (326):
Cnot8 Nudt21 Gsta2 Rbm8a Herpud1 Pcsk6 Hsd17b2 Cyp2c22 Rps10 Btf3 Scarb1 Exosc5 Polg2 Pon1 Nupr1 Xirp1 Clu Adrm1 Rack1 Nme2 Cavin3 Smim14 Cxcl9 Tmem176a Rcl1
Mst1 Rnf130 Atp5f1c Gne Serpina3n Mrps12 Atp1b3 Ammecr1l Creg1 Cideb Cfap20 Gk Ly86 Acad8 P4hb Timm23 Serpina3m Pfkfb1 RT1-Da Sdf2l1 Tpt1 Slc25a20 Uxt Arl1 Nudt4
Ctsl Mtss1 Retreg1 Hpn Iah1 F10 Lamtor2 Psmb3 Itih3 Eif2s2 Hspa8 Sds Pnp Reep6 Psmd4 Clec4f Hmox1 Grn LOC120101643 Tmem256 Mgat2 Hacl1 S100a9 Rps8 LOC100912041
Klf9 LOC498277 Prdx2 Dio1 Smpdl3a Dph3 Abhd2 Slc6a13 Apcs Gdf15 Eif5 Cr1l Plac8 C1qb Cd63 Swi5 Stard10 Pls3 Serping1 Myd88 Psmb7 Gc Itpa Plau C3
Wdr12 C17h6orf62-ps1 Sar1b Pdia3 Cyp2c6 Pigu A2m Atp5f1a Acads Fgb Lsr Eif4ebp1 Cpt1a Suclg1 C1qc Vtn Tacr1 Selenof Snrpb Vim Rbbp7 Pcolce Scp2 Timm13 Acox2
Ube2b Masp2 Slc3a2 Ap2m1 Ssr2 Atp6v1c1 Ces1c Bcas2 Sdc2 Tm9sf2 Eif4a1 Serpina10 RGD1563521 Atp5pb Orm1 Pah Map2k5 Rapgef4 Lrp1 Ptgis Tyrobp Vdac3 Prxl2b Degs1 Cnpy3
Prkar2a Rdh16 Itih4 Gpnmb Slc37a4 Psmb9 Dus1l Ephx1 Hp Lyz2 Hcfc1r1 Yrdc Timm8a1 Cyp2a2 CES5 Hibadh Slc25a10 Rpl18 Nit1 LOC100910973 Vkorc1 Retsat Pgam1 Psmb10 Hopx
Pacc1 Cpn1 Cyp1a2 Cyp3a18 Aspg C18h18orf32 Cxcl1 Eci3 Dynll1 Cisd1 Plbd2 Serpind1 Lyve1 Cfi Pccb Atp6v1h Zeb1 Lrpprc Cib1 Nme1 Ninj1 Timm17a Cdo1 Klkb1 Mgmt
Akr1c14 Copb2 Slc27a2 C8b Hprt1 Mrpl53 Mbl1 Cops9 Ndufa5 Raly Mtarc2 Aox1 Churc1 Gabarap Pnpla2 Gars1 Stap2 Havcr1 Atp5f1d Dpys Prdx4 Tp53i13 Cstb Pold4 Rpsa
Vps29 Col18a1 Slc22a7 C1s Nrbp2 Pxmp4 Tuba1b Slc22a18 Il6r Cd74 Col4a1 Urah Mrpl15 Ldhal1 Jak3 Cox7b Cyp51 Fkbp11 Snx5 Txn1 Lgals3 Stat1 Anapc11 C1qa Sod2
Nr1i2 Psme2 Mat1a Serpina11 Bri3 Cd302 Tprg1l Asgr1 Fmo3 Glul Txnip Ctss Ube2g2 Ppp1ca Cp Cyp3a23-3a1 Aif1 Cpb2 Lgals3bp Fkbp5 Lbp Ndufb8 Higd2a Cyp3a9 Ndufs7
LOC679725 Agt Minpp1 Gmppa Bsg Guk1 Rnd2 Lcn2 Pon2 Tm4sf4 Cox7a2l Tmem205 RGD1561181 Stat3 Pgrmc1 Hck Apoa1 Rab5if RGD1564906 Apoa5 Akr1d1 Eef1b2 Psma6 Ccl6 Alb
Slc38a3 Emc3 Clic2 Rbm25l1 Sec22b Ctsd C9 C4bpa Ugt2b15 Sc5d Fcgr3a Bnip3l Sec11c Isyna1 Gdi2 Eif2s1 SULT1C1 Slc7a7 C4bpb Ccdc86 Furin Mrpl43 C13h1orf115 Park7 Fbxw5
Npc2

Down-regulated or lower (274):
Abi1, Acaa1b, Acaa2, Acadl, Acadm, Acat1, Acly, Acsl1, Acsl3, Acsl4, Adh1c, Adi1, Adora3, Adtrp, Ahcy, Alcam, Aldh3a2, Aldh6a1, Ang, Ankrd13c, Anpep, Apoa2, Apoc1, Apoe, Arap1,
Arhgef19, Asic3, Tat, Atf3, Atosa, Atp1b1, Atp5mc1, Atp5mc3, Avpr1a, Baat, Bcap31, Bckdhb, Bkgd, Bmal1, Btg2, Ca3, Camk1, Capn15, Carhsp1, Cbs, Cd14, Cebpa, Cela1, Cept1, Chst10,
Clpx, Cmbl, Cmpk1, Comt, Cops4, Creld2, Crem, Crot, Cth, Cxcl12, Cxxc5, Cyb5a, Cycs, Cyp2c11, Cyp2e1, Cyp7a1, Dab2ip, Dapk1, Dcxr, Ddc, Decr1, Dgat2, Dhtkd1, Diaph1, Echdc1,
Eef2, Emc10, Enpp3, Esd, Etfb, Faap24, Fabp1, Fabp7, Fads1, Fam162a, Fasn, Fbp1, Fetub, Fmo1, Ftcd, G0s2, G6pc1, Gamt, Gbe1, Gck, Gckr, Gclc, Gclm, Gda, Ghdc,
Gldc, Glmp, Glod5, Gnmt, Grhpr, Gstm1, Gsta3, Gstt3, H1f0, Haao, Hadh, Hao2, Hectd1, Hmga2, Hmgcr, Hmgcs1, Hnrnpm, Hrg, HSD3B, Hsd3b7, Hspb3, Hspe1, Htra1, Ibsp, Icam1, Id2,
Idi1, Igfbp3, Ilk, Immt, Inhbe, Insig2, Kank1, Katnbl1, Kcna2, Kdelr2, Kmt2b, Kynu, Lactb2, Lage3, Ldha, Lhpp, LOC100125365, LOC302085, LOC685548, Lypla1, Mag, Maob, Mdh2, Me1, Mgat3,
Mgst1, Mif, Mpc1, Mrps5, Msmo1, Msrb1, Mvd, Mxd4, Ndufv2, Nfe2l2, Nipsnap3a, Nit2, Nlgn2, Nptxr, Nr0b2, Nr1h4, Nrep, Nsdhl, Osgin1, Otc, Pabir1, Parp16, Pck1, Pcmtd2, Pdia5,
Pdlim1, Pecr, Peli1, Pemt, Perp, Pgap6, Pgk1, Pgrmc2, Phb2, Phlda3, Pigr, Pklr, Plk2, Plpp3, Pmvk, Pnrc1, Popdc2, Ppa1, Ppp1cb, Ppp1r3c, Prdx1, Prlr, Prodh1, Prodh2, Prph,
Psma2, Psmc2, Psmd2, Psmd5, Pts, Pttg1ip, Pxmp2, Rab38, Rai14, Ran, Rarres2, Rbp1, RGD1565157, Rida, Rnase4, Rpl10, Rpl12, Rpl23, Rpl35a, Rpl39, Rpl6, Rps15, Rps17, Rps19, Rps6,
Rrp7a, Samm50, Sccpdh, Sdhb, Selenop, Serf2, Serpina3c, Serpini2, Sert1, Shmt2, Slc19a2, Slco2b1, Smad5, Smagp, Sparc, Spon2, Sptbn1, Srd5a1, Stac3, Stt3b, Sult1e1, Sult2a1, Tars1, Tent2, Tfrc,
Tln2, Tmed7, Tmem14c, Trap1, Tsc22d1, Tsku, Tst, Ttn, Tubb4b, Ubl3, Ugdh, Ugp2, Uqcrc2, Uqcrh, Urod, Vdac2, Vegfa, Vps51, Wbp2, Xpo7, Zfp36l1, Zfyve21, Znrf1

Gene set: Rofecoxib-775 mg/kg in Corn Oil-Rat-Liver-3d
